GSE103068 5 V 3 VOLASERTIB HUMAN
Homo sapiens, Enrichr library RummaGEO DrugPerturbations 2025

Study: GSE103068
Set type: genes differentially expressed after treatment with a drug or compound
Resource: https://rummageo.com/

Up-regulated or higher (1804):
USP9X, PPFIBP2, STAM2, SLC4A8, CUL3, KNL1, RFTN1, GPR75-ASB3, DHX36, TMEM65, PTMS, NUCKS1, MON2, UBE2H, TGOLN2, SNX1, TMEM127, RPAP3, NCOA1, SCYL2, PHF20L1, HP1BP3, ACBD3, TRAPPC11, XPC,
RBM18, STAT2, USP34, KPNA1, MIMS2, CLDND1, ELMO2, WASHC4, MUC20, AP1G1, RIOK3, MFN1, CERT1, CHURC1, BPNT2, TP53INP1, TRIM66, CERS6, RYBP, ZNF117, HSD17B4, ACOT9, GM2A, ACER3, ASIC3,
GLB1, SACK1D, GLG1, FBXO11, SENP2, IFI16, ZNF761, HOMEZ, TRIM4, TCAF1, BCAS3, ITSN1, EPHX1, PIP4K2A, PHOSPHO1, BPHL, SPICE1, AHCYL2, DDX60L, QSOX1, STAT3, PCLO, CTSO, LNX2, TNKS,
EVI5, STYX, GPATCH2L, TTC21B, TESK2, ARL15, INTS8, TPMT, RUNX1, GNAS, CACUL1, UBQLN1, H1-0, CDKN2B, ARMH4, EIF1, STK17A, STN1, OTUD1, MGST3, SLC66A3, VCL, OAS1, CHSY1, TRIM36,
CDC42SE1, STK17B, TRAIP, TRPV1, FAM13B, TUBGCP5, RAP1A, CALCOCO1, EIF4G2, AHCTF1, TTLL1, RSRP1, AP3S2, ARIH1, G2E3, CAMLG, RALGPS1, RPS27, B3GNT2, HGSNAT, CLINT1, PELI1, QKI, CASC3, NEK9,
NBEAL1, SLU7, SMG6, USP11, GOLGA1, EPS8, FER, CHUK, USP12, RTF1, KIF11, RALB, MFSD11, COMMD3, TERF1, AAMDC, YPEL5, TNF, RND1, GTF2E2, SPIDR, MLLT3, TINF2, PHLPP2, ELOVL1,
ZNF429, SSH1, BRCA2, SWAP70, PRPSAP2, BLOC1S2, NCAPH, XRN1, SIAE, PRKAR2A, SFPQ, LGALS8, LRP12, SMCHD1, SERPINI1, EIF2AK1, THAP6, GPATCH8, SPPL2A, CPNE3, DNAJB14, CASP4, ZFP36, CTNNA1, MTMR9,
SUN1, SUSD6, DNAJC16, CFLAR, SLC25A42, TMEM255A, ALAS1, DNER, DNAH1, TOB1, SMG1, RTL5, MOSPD1, AK9, BOD1L1, MARK3, NBPF14, PLRG1, EXOC2, CALM1, KLHL2, GSK3B, ARHGEF3, NPTXR, EEF1AKMT1,
CYTH2, KPNA4, GCA, IGBP1, TBC1D16, ANGEL2, USP25, KLHL5, ZNF559, GSR, KSR1, YIPF5, CATSPERG, NCOA7, METTL23, ITIH4, OMA1, ASPH, PRKCI, TIGD2, RNASEL, KAT6A, AP4E1, STX3, VSIG2,
PCP4L1, MTMR3, FAM177A1, LEMD3, ARRDC4, RAB3GAP1, PSIP1, APPBP2, TASOR, GLE1, PJA2, ZNF260, CCDC117, PLSCR1, BRIP1, MAP2K1, OSBPL8, TRIB1, DNAJB4, VPS45, ZWILCH, YTHDF3, UBE4A, ANO10, DNAJB1,
EGFL7, PLEKHO2, DACT3, ACO1, TPK1, ZNF280C, MMP24, SMAD3, RAPGEF2, KCTD21, TMEM50B, RELB, ARHGEF2, ING3, EIF4EBP2, MEIS3, VPS13D, FAM120B, TMEM260, BBS7, NBPF20, HMGCL, CNNM4, SPAST, SLC43A2,
BCKDHB, TGIF1, TBCE, DENND5A, TESPA1, CDYL2, PIK3C2A, PDCD6IP, MICU2, IFI6, FBXO30, CEP63, HADHA, HSPA8, CCNA1, PIMREG, YLPM1, LFNG, STXBP3, PPP1R13B, RSU1, ACTA2, HERC4, RSRC1, RANBP9,
HECTD1, HNRNPH1, MARCHF7, OSBP, YPEL3, PIAS1, SSBP2, SLC8B1, ERMAP, VPS37A, S100A13, UBB, CCDC69, STK38, HACD2, CTNNB1, GABARAPL1, GOLM2, PGM3, BCL10, ERV3-1, UBAP1, IL11RA, ZNF697, UBA6,
RFX3, CDS2, PPM1B, MYBL1, IQGAP3, FRMD6, HMGB3, PAPPA2, SDE2, SCPEP1, MICAL3, NPTN, CASP7, HYCC1, PPTC7, PPP6R3, GPATCH11, HEY2, DYM, SERPINB9, MACF1, TPTE2, NPHP3, SPAG5, CUL9,
USP40, MCM3AP, IDH3A, CAPN5, NFKB1, SOAT1, ITPR2, CCDC18, STXBP1, ATRX, KIF2C, GGNBP2, BTRC, CLIP1, MPHOSPH9, SPG11, OS9, HS2ST1, CHCHD7, YWHAB, CDC5L, NOA1, TENT4B, MAST2, CPEB4,
RNF10, EGR3, DHX29, TRIM3, SLC35B3, ADA2, NGLY1, TANK, CYP1A1, OGDH, ABRAXAS1, KIF20A, CD47, GPHN, ANKRD13A, SEC23B, PTP4A2, VPS4B, GABARAPL2, DCP2, HUWE1, ITGA6, USP45, DCAF5, DGKE,
PAG1, ANKRD49, RAB14, POLG2, SYNRG, GCLC, UBTD2, EEIG2, RECK, CCNG1, C6orf89, ETFDH, NLK, KDM5D, KMT5A, STRN, OAZ2, BRD10, C19orf18, TTC28, SMAP2, C4orf33, HABP4, ILRUN, THEMIS2,
IFT52, BAZ1A, MAPRE1, PPP1R12A, DNM3, PCCA, INPP5B, CXCL8, RMC1, EFCAB11, PNPLA8, VMAC, SLC25A44, SECISBP2L, RAD17, TMEM182, FANCM, NOMO1, OTUD7B, TP53BP2, GCC2, RECQL, SNAP29, SP8, BZW1,
PARP4, SAMD8, ACTN1, CHST11, ALPK1, CEP290, NXN, DYNLL1, ATP6V1C1, HBP1, TNKS2, TBC1D8, ASPM, PRRC2C, USO1, THNSL2, RRAGA, STAC3, STAU1, TMOD2, ANXA7, ABI1, EIF2AK4, ITPR1, WDR45B,
NRIP3, GSDMB, PRC1, TRIP12, BCLAF3, PUM1, MGME1, PRUNE1, SNX19, ZRANB1, ZNF780A, PPP2R2A, EPS15L1, RABGAP1L, FAM219A, KANSL3, MCTP1, TTC12, TROAP, PPP3CB, MXD1, GLS2, MAPK8, LMO4, TMF1,
AP3B1, CALCOCO2, FBXW2, INPP5F, RAB5B, DDHD1, CHD4, TCAIM, C17orf114, ENDOD1, DMXL1, GRHL1, RIC1, TNRC6C, PPIP5K1, SWT1, SWI5, SNX15, MED13, ATP6V0A1, PRKCB, PPP1R21, HMCES, PCNX1, IFT88,
POLR3GL, DNM1L, WDR31, SNAP23, MFAP3, KDM4A, LUZP1, PEAK1, NEK2, KIF5B, RWDD2B, TAB3, WDFY3, ADAM10, ITM2B, MAPRE2, RRM2B, BORA, SPIRE1, LBR, FLNA, RPL17-C18orf32, ITGAM, SMC5, SKP1,
FYTTD1, MPHOSPH8, WDR7, EIF4G3, SCAPER, RALA, NR3C1, NDFIP2, RGS2, MYH15, ITCH, STIMATE, HELZ, PTTG1, SCLT1, SESN3, GDI1, TBCCD1, PPFIA1, CLIP2, PLXDC2, SERINC3, AGTPBP1, THUMPD1, CASP9,
CDC42BPB, FOCAD, INPP5K, API5, HERC1, CEP164, ZNF277, SLC12A6, SMC6, CLCN3, SERINC5, ARL2BP, ZZEF1, SLC38A3, PTPRA, ZFYVE1, DPY19L1, KIAA0586, IGF2R, GPR155, KLHL8, TXNDC16, PIP5KL1, SYCE3, ZCCHC7,
CEP70, GTF2B, RB1CC1, FAM228B, DHX34, XRN2, GARRE1, CHMP5, ATF7IP, ZC3H12C, MCMDC2, PLEKHM1, PHYH, GSKIP, CCNB2, PNRC2, DENND4C, TTC17, TSNAX, PRKCQ, ZKSCAN1, TTF2, STK38L, RANBP2, ENO2,
KIF14, VPS8, CDK17, PHF3, C3, IFI30, C1orf52, UBLCP1, GOLGA6A, FAM149B1, COQ10B, MYO9B, UXS1, BIN2, NIPBL, RALGAPA2, ZSCAN32, GNAI2, NUP98, TBC1D20, PLK2, TSC22D3, MAN1A2, PLEKHB2, SIK3,
ZDHHC7, SLC2A13, RAP1B, CCL3, RPS6KA3, HMMR, PRRG1, NRBF2, REL, RAB37, DIAPH1, KBTBD2, AHCYL1, TEX2, USP38, LMTK2, BBS2, TXNRD1, ADCY9, TAF12, SPAG9, RSAD2, CLSTN1, CRNKL1, ERRFI1,
ZNF638, SESN1, IFT80, DCT, TULP3, HSF4, TYW1B, SLFN5, TANC2, TACC1, YWHAZ, MED13L, NFATC3, SS18, COPG2, TRIM44, CEACAM19, AMFR, ZNF554, EFR3A, MEGF9, DHRS12, SAP130, TPR, GLCCI1,
BIRC6, FGFR3, PPP1R14C, BCL2L13, ABHD3, AHR, SIPA1L3, USP28, KDM6A, NIN, ATF7, CEP104, FMNL3, ZSWIM8, PLD2, CENPA, STX12, DELE1, RNF19B, FGFR1, IL10RA, ERC1, AMZ2, RNF115, IFT172,
SRGAP2B, DOCK10, TRAM2, H2AZ2, ETV5, RTN3, SPTAN1, MAP3K3, ELMOD2, NEDD4, PHGDH, RPS6KC1, SATB1, CDC50A, TKTL1, KIN, GPC5, SLC30A6, NUP58, NOTCH2, SNPH, CCNYL1, BKGD, EP300, UBL3,
MSH3, PIK3CA, PMAIP1, KIAA1958, WTAP, CCNDBP1, KANK2, CBFA2T2, UBR3, MYO5A, NAGK, PCTP, ABI2, MINDY2, WRN, PDZD8, GXYLT1, ENOX2, PCBP3, DUSP6, SMPD1, PKP4, ALDH6A1, ADD3, NIBAN1,
WNK1, PABPC1, ANO6, ATP10D, TARS3, KDM5A, OSTF1, PNRC1, MYLIP, UBAP2, ZNF404, JAK1, PTGES2, DYNLL2, WWC3, BUB1, NEDD1, CDYL, TMEM71, TUBB2A, CMTM6, LRIF1, DLGAP5, UACA, PPP1R10,
CDK19, RHBDD1, PRCP, SESN2, EXOC6B, SMARCA5, FUCA1, DOCK4, DEGS1, SLC35A5, SF3B1, TUFT1, MERTK, VTA1, CLSTN2, PPP2R5D, NFKBIA, KIZ, GNPTAB, RNGTT, APLP2, TRIM38, SLC37A2, GNS, SLC25A21,
ETS1, RACGAP1, TBX19, CDCA2, ARHGEF11, ACVR2A, RBM5, RNF20, CLIC4, COL5A2, SPTLC1, TP53INP2, TTC19, MCL1, BMS1, ANXA5, SETD2, TG, ACSL3, TAF1, RC3H2, BASP1, YTHDC1, PPP2R5A, SLC25A16,
BMPR2, GOLGA7, ETV3, BLZF1, ARHGAP26, KLHL24, DOP1B, OSTM1, TSG101, TIGD6, MYCBP2, MINPP1, VPS13C, FMO4, SLC9A7, CEP85L, PITPNA, MNAT1, GBE1, DAG1, SCARB2, CHEK2, SGO2, CDKL5, TAF15,
PDPK1, TACC3, UBL7, NT5C2, GOLIM4, ASAH1, CGGBP1, ELP4, PRKAR1A, ZYG11B, AASDH, SLC44A2, NQO2, NBR1, CRLF3, FIG4, TTK, COPA, KIF3A, DLGAP4, TLR5, FAM53C, MGAT4A, TMEM131, HOMER2,
ARL6IP1, CPM, EFCAB14, ATP6AP2, ARFGAP3, PLAGL1, C2CD5, GOLGA8B, ANAPC16, KIAA0232, MOAP1, ZC3H11A, SOCS4, PRKCA, SLC26A4, PSME4, STRIP2, LRRC28, SMAP1, IFNAR2, PAPSS1, ZNF75D, RNF14, CD163L1, CFAP44,
NFKB2, C1GALT1, MMAB, MPRIP, ABHD4, RESF1, USP33, ERI1, TMSB10, SUPT5H, SQOR, NDEL1, RAB3IP, OSBPL11, MYEF2, MINDY3, ZC3H13, ETFRF1, SGK1, CCSAP, ERCC6, CDC25B, HIF1A, HIGD1A, RDX,
ORMDL1, TAF2, MAGT1, SMAD4, NUFIP2, BCORL1, NFE2L2, RNFT1, COPZ1, CRK, PCYOX1L, CPEB2, PPM1M, SSBP3, SLF2, KIF3B, ZMYM1, WBP1L, SARS1, BICDL1, NBPF15, SON, TRAFD1, DMAC2L, SLC30A9,
KDM4C, HIF1AN, ZNF333, H2AC6, ANLN, GCC1, CKS1B, WWP1, NCAPD2, NMNAT1, RB1, FRYL, PPP2R5C, PAIP2B, APAF1, DIP2B, THADA, CENPF, MAPK14, TNFAIP1, INTS7, TRIM33, CEMIP2, NDE1, SEMA4B,
SMC4, CLMN, RABGEF1, LPIN1, TTC14, CDK14, FBXO3, HAUS4, HDAC6, SNX6, REPS2, PCM1, TAPT1, NUDT7, UBE2D4, SMAD7, YTHDC2, RNF38, ZSCAN30, KCNC3, PTER, DTWD2, MTCL1, ZSWIM6, HOOK3,
PKN1, SNX18, EME1, SIRT2, RETSAT, PRKAG1, SETX, TRAPPC10, PPARD, CHMP7, C10orf143, CRYBG3, ZNF24, TMEM87A, CKS2, FCHSD1, SRPK2, RANBP10, SDCBP, NFU1, B3GALT9, CYRIA, VPS13B, ZMAT1, HIBADH,
PODXL, ZNF627, STYXL1, SGO1, MORC3, PTPRK, UEVLD, BCL3, PDE7A, PRKAR2B, PIP5K1B, FAM91A1, ABCD3, CEP128, LRBA, BNIP3, PCNX4, ALG13, SLC38A1, XPR1, PDLIM5, RBM6, KIFBP, DMXL2, USP8,
MYO10, DZIP3, MKRN2, EML4, PANK3, PRDM2, DPP3, BTG2, EXT2, PNMA1, GSTM2, TBCK, AFDN, CCNG2, ZNF800, ADAM9, ID2, SPECC1L, PICALM, FZD7, FTH1, REPS1, NOL3, CD82, IL1RAP,
MADD, IL10RB, TUBA1A, AQR, HBEGF, FHIP1B, CYTH3, BIRC3, LTN1, DOP1A, PHKB, KIF4A, AURKA, TMEM47, RIPK1, KDM7A, MAP4K3, TM9SF3, ELL2, EGR2, TOX4, TLN2, CKAP2L, PLD3, CORO1C,
KRABD5, GAS2L3, PACSIN2, KLHL12, LYRM2, PIGX, BRD7, FYRD1, ADI1, SMURF1, RCOR1, SERPINB1, NUP42, ARFGEF1, NCEH1, FGD6, EGR1, BLTP3B, WBP1, UBE2V2, SCML1, ZNF699, BRD8, WDR26, ATP7A,
SEC14L1, CSRNP2, CSNK2A2, PKN2, ASCC3, C5, RCBTB1, COG2, PRKAA1, KMT2C, MTMR12, LRRFIP2, VEZF1, RNF111, HACD4, TMEM9B, RPAP2, B4GALT4, GOLGB1, DDX52, BRAF, RASSF8, ATP2B1, NEK1, DROSHA,
NUMB, CPAP, C2CD3, FBXL3, HLTF, ZER1, GLMN, LEPROT, HMGCR, UBE2D1, GPAM, HADHB, TXNIP, DHX40, PLGRKT, USP47, ACYP2, ZBTB11, RNF141, ENC1, IDS, FBXW7, GON4L, TARBP1, ARSD,
FAM234A, FGFR1OP2, CENPN, TAX1BP1, FAM114A2, CCDC150, DHX8, NOMO3, MAN1A1, POLK, AKIRIN1, BCL11B, VIPAS39, TIMP2, KIAA0319L, FARP2, SPNS1, ATL2, TSC22D2, TUT7, SH3GLB1, CKAP2, ARID4B, KANSL1L, ZNG1A,
SNX14, SLC35D2, SIPA1L2, TRAPPC6B, DPYSL3, TASP1, RAB6A, CEBPZOS, SLC6A4, TWSG1, GGPS1, UNC5B, KIF20B, MARF1, CCNB1, GIGYF2, KAT2B, DCBLD2, STX5, VPS39, WDR70, GEN1, STIM2, ATMIN, VPS13A,
PTPN12, ATP6V1B2, RYK, CDPF1, NRGN, SGCB, PIKFYVE, ATOSA, TSGA10, ZNF641, SDCCAG8, ACAD10, TECPR2, POLE4, ZNF664, STX7, UBE2B, ADIPOR2, UNC119, LAMP2, SLC25A24, CKAP5, VPS16, PPP3CA, ARHGAP44,
MAP1LC3B, WDR47, STX16, SIRAL1, NBPF3, VAMP7, OGA, ALDH3A2, SLC23A1, UBR2, VRK3, TMEM179B, ADCY6, SOS2, PSEN2, NCF1, ARCN1, NR2C2, KLHL20, ITSN2, CNOT4, TAC4, GALNT1, NCAM1, PPFIBP1,
TIPE1, BCL2L11, CYFIP1, CYTH1, ARHGEF7, KIF18A, RAPGEF6, MOB1A, CAP1, ALAD, ZNF654, STAMBP, VIM, PHTF2, CPE, USP13, NDRG1, IQCN, TBCEL, LIN9, KLF10, TBC1D7, SYNJ1, CDC20, AACS,
HPSE, SRGAP2, LPIN2, KIDINS220, EPG5, ABHD18, WAC, PANX1, KRTAP11-1, SRXN1, ZC3H14, INPP4A, LYRM9, MKNK2, AHI1, STX17, PPP6C, DHRS7, PBRM1, NADSYN1, PSEN1, APOLD1, SUOX, NABP1, SIRT1,
SEC31A, STAT1, TMEM131L, TBK1, STMP1, SIK2, NBPF10, SERINC1, ITGB1, IMPA1, TLN1, ATG12, METTL25B, LRCH3, MOV10, GALNT2, MGAT5, ZNF266, IQGAP1, HPS3, FLNB, EPB41L2, DUS4L-BCAP29, TBC1D31, TBC1D4,
LYN, PPM1L, ARHGAP9, IRAK4, TMEM38B, HPS5, CDC73, PDE6D, POPDC1, VPS26A, ATP6V1A, SEC31B, PLPP6, ADIPOR1, TAF13, NAP1L1, TANC1, HELQ, TGFA, EML6, RLF, SATB2, CDC40, SCFD1, SRP54,
STIM1, ERP44, SGTB, SNX29, SZT2, LAP3, NPC2, CEP55, AGFG1, PEA15, MARCHF2, COG5, ASNS, VWA8, ANKRD26, RABGAP1, ASCC1, GPBP1L1, CLCN5, ZFAND5, HAPSTR1, RNF6, KREMEN1, CSTA, ADAT1,
KLHL3, ATG16L2, MAN2A1, PPP1R16B, LMBR1, TRIM62, ZC3H10, SRR, VANGL1, TMEM8B, TOP2B, TMOD3, NAV2, SLC35D1, ATP13A2, GATAD2B, ALS2, KHNYN, ANKRD50, ARL13B, ACER2, ELF4, KIF23, CREBRF, ROCK2,
DNAJB2, UBXN7, FAM120AOS, TBC1D23, TMEM175, H2BC21, SEC24B, MAPK1, WDR11, DYNLT1, SLC6A8, PGAP1, C2orf92, TFCP2L1, CEP192, ATG2B, NBPF1, NCOA5, ATF7IP2, TAF3, IMPACT, HMGN2, SLC2A6, CLYBL, FOSB,
ANKRD12, GRN, ASAP1, TSPAN13, SRSF5, PHTF1, FBH1, FECH, WDR44, NFAT5, ATP8A1, CLEC16A, MYO9A, ACOX1, DHDDS, NRBP1, NT5DC1, ZCCHC24, RALGAPB, H6PD, NUSAP1, ACSF2, GNA12, LHFPL3, MVP,
GPS2, BNIP3L, DYNLT3, ACAD11, ARIH2, MED20, ADD1, TPX2, ZNF451, METTL9, MED14, APLF, CTR9, LONP2, SEL1L, ABHD2, EMP2, B3GALNT2, RBBP6, WDR19, DNM2, PAPLN, TMBIM6, SMIM14, DPYD,
WDR91, TDRKH, NPEPPS, PLCG2, TIPARP, LTA4H, MAP4K4, WIPI1, GTF2E1, TOR1B, GSTCD, COPB2, CDKN3, TMX4, CDK13, SMAD5, KDM1B, CYP46A1, SPA17, CKB, HEXB, SMIM29, FYN, BMP2K, CFAP70,
INPP1, KIF13B, ZUP1, GTF3C1, ZFAND4, ILK, MMGT1, STK24, RNF19A, RAB8B, CRTAC1, TRIP4, ARF6, ATP11B, CALM2, FRS2, AAGAB, STRADB, DUSP12, BCAP29, CD46, EXOC4, RAB10, ZDHHC21, PHLDA1,
FXR1, RALGAPA1, PCYOX1, CENPE, EPAS1, LASP1, NDST2, DNMBP, GLCE, ELOA, SAV1, LRRFIP1, TGM2, SLF1, AFF4, ERMP1, TTC3, MALT1, FAHD2B, PFKFB3, MYT1, ENTPD5, SCML2, MKRN1, CYP1B1,
C6orf120, CAPN7, ITGAV, PREPL, TTPAL, GALNT10, FLVCR2, SPG7, RAP2A, ACADSB, GAPVD1, CCDC159, LACTB, KDM3A, ODF2, PHF20, MANBA, RAD21, ULK2, PHACTR2, CTSB, MAP2K4, PRIMPOL, SOCS3, HMGB2,
ZNF300, KIF1B, ACAP2, SAMTOR, SLC25A40, SP140L, FIP1L1, CDC42, GPCPD1, MARCHF6, THOC2, FGGY, MICU1, MKNK1, GPSM2, SQLE, AP1AR, SNX24, UBR4, KIAA0513, RCBTB2, AZIN1, METTL25, TMEM245, TMEM50A,
SNN, TOP1, HLCS, ARL3, TOM1L2, ZFYVE16, ARFIP1, CEP85, PIK3R1, NGFR, TMEM59, TRAK2, CPLANE1, KIAA1191, ZNF721, PTGS1, ZCWPW1, FOS, KLHDC1, MAP3K2, SFTPA2, OPTN, TRAF6, ZNF311, NUDT15,
OGFRL1, NSF, PI4KA, TAOK3, PDE3B, PCYT1A, LZTS3, POLR2A, OCEL1, STAU2, ELAC1, RHOC, FRRS1, ROBO1, NBPF11, UBE3C, DYNC2H1, YEATS2, FLOT1, USB1, GGH, SIKE1, ZFAND6, PITRM1, DNAJC13,
STK40, CCSER2, ENTPD4, RSPH3, HECTD4, PIAS3, SRBD1, ACSL1, TMEM123, F11R, CARD8, TMEM170A, PTPN1, USP7, RNF213, CRY1, IL6ST, DOCK5, DAAM1, CDK5R2, PAFAH1B1, NCOR1, BAIAP3, TUBA1C, CPQ,
ALDOC, NXF1, ITFG2, PPP2R5B, HEATR5A, NUF2, KTN1, PRMT2, ECT2, C21orf91, EMC2, NLRP4, WDR27, MKI67, DYNC1H1, LMO7, ERBIN, NIT1, DYNLRB2, LPCAT3, SP100, YES1, KRCC1, ARID2, NBAS,
KLF13, DIAPH3, ZNF177, CRISPLD2, NUDT19, NPC1, HAUS3, ZMAT2, JUP, HNRNPLL, IL18, CAMSAP1, SARAF, RPS6KA2, NCOA3, HEATR5B, CTBS, KATNIP, ZC3H6, NFKBIZ, ABCA5, EPS15, VWA5A, AP1S2, MIA3,
HINT2, CYLD, YWHAE, USP32, CD68, HSDL2, TMEM184C, ZFAND3, MORC2, PRKD2, GOPC, TRAPPC8, MIOS, GLRB, CBX5, HYCC2, AP1G2, TTBK2, SORBS1, ZNF322, KLHL7, ARHGAP12, METAP2, SOS1, CEP19,
ABAT, PAQR3, UBE2F, CACFD1

Down-regulated or lower (1445):
AARS1 ABCD1 ABCF2 ABHD14B ABHD15 ABHD17A ABRACL ABT1 ACAA2 ACAP1 ACOD1 ACOT11 ACP3 ACSL5 ACSM3 ACTMAP ACVR2B ACY1 ADAMTSL2 ADCK2 ADCY8 ADGRA2 ADISSP ADNP ADRM1
AEN AFF3 AGAP3 AGMAT AGPAT2 AGRN AGTRAP AHRR AIF1 AJM1 AKAP8 AKNA AKR1A1 AKR1B1 AKT1S1 AKT2 ALDH1B1 ALDH1L2 ALDH5A1 ALG3 ALKBH2 ALKBH4 ALYREF AMER1 AMPD2
AMY1C ANAPC13 ANAPC5 ANKLE1 ANKRD13B ANKRD18A ANKRD9 ANP32B ANXA1 ANXA6 AP1M1 AP1S1 AP1S3 AP4M1 AP5Z1 APBB1IP APEX1 APOBR APOC2 APRT ARFRP1 ARHGAP25 ARHGAP30 ARHGAP33 ARHGAP4
ARHGAP45 ARHGAP9 ARHGDIA ARHGEF1 ARHGEF10 ARHGEF18 ARHGEF39 ARL2 ARMC5 ARMC6 ARMH1 ARVCF ASB1 ASGR2 ASIC1 ASPHD1 ASPNAT ASS1 ATAD3A ATAD3B ATF4 ATG101 ATIC ATL3 ATP13A1
ATP1A3 ATP5F1D ATP5IF1 ATP5MC3 ATP5MK ATP5PF ATP5PO ATP8B3 AUP1 AZU1 B3GALT6 B3GNT7 B4GALT2 BAG1 BATF BCKDHA BCL11A BCL7C BDH1 BDH2 BEX2 BEX3 BIK BLOC1S3 BMP1
BOP1 BORCS6 BRAT1 BRD9 BRF1 BTBD2 BTF3L4 BTN3A2 BYSL BZW2 C11orf21 C11orf68 C15orf61 C19orf25 C19orf38 C1orf159 C1orf216 C1orf35 C1QBP C21orf58 C4orf46 C8orf33 C8orf58 C9orf78 CABLES1
CACNA2D4 CALHM2 CALR CAPN15 CARD6 CARD9 CARM1 CASP2 CBFA2T3 CBX2 CBX6 CBX8 CC2D1A CCDC106 CCDC124 CCDC137 CCDC142 CCDC78 CCDC86 CCL23 CCND2 CCNE1 CCNI CCR2 CCR6
CD163L1 CD244 CD300A CD300C CD320 CD36 CDAN1 CDC45 CDC6 CDCA4 CDCA7 CDCA7L CDK2 CDK20 CDK2AP1 CDK4 CDKN2A CDT1 CENPB CENPM CENPT CENPV CENPX CERCAM CERK
CES1 CFAP119 CFAP298 CGREF1 CHAF1A CHCHD1 CHCHD10 CHCHD2 CHD3 CHERP CHI3L1 CHID1 CHMP6 CHST14 CHST4 CHTF18 CIAO2A CIAO3 CIDEB CIITA CIMAP1B CISH CLASP1 CLCF1 CLCN7
CLDND2 CLEC11A CLEC12A CLMB CLN3 CLN6 CLPP CLUH CNBP CNPPD1 CNPY2 CNRIP1 COA6 COASY COL18A1 COL24A1 COL27A1 COL9A3 COLGALT1 COMMD4 COMMD9 COMT COMTD1 COPS9 COQ3
COQ8B CORO1A CORO7-PAM16 COX14 COX5B COX6C COX7B COX8A CPNE7 CPSF1 CPTP CRELD2 CSF1R CSK CSNK1G2 CSPG4 CTBP1 CTDNEP1 CTDSP1 CTSG CUEDC2 CUTA CUTC CXCR2 CXCR3
CYBA CYBC1 CYSLTR1 CYTIP DAND5 DAZAP1 DBN1 DCPS DCTPP1 DCUN1D5 DDN DDOST DDTL DDX11 DDX39A DDX49 DDX51 DDX55 DDX56 DEAF1 DEF6 DEPDC5 DERL3 DESI2 DGCR8
DGKZ DHCR7 DHX37 DIRAS1 DIXDC1 DKC1 DLX1 DMAC1 DNAAF5 DNAJA3 DNAJC5 DNAJC9 DNMT3A DNPEP DNPH1 DOHH DOK1 DOK2 DOK3 DOT1L DPAGT1 DPEP3 DPH2 DPM3 DPP4
DPP7 DPYSL2 DRC8 DTX2 DTX4 DTYMK DUS1L DUS3L DUS4L DUSP7 DVL1 DYNC2I2 E2F1 E2F2 E2F8 EARS2 ECH1 ECHDC2 ECM1 ECSIT EDC4 EEF1A2 EGFL7 EGLN2 EHMT2
EI24 EIF1AD EIF3B EIF4EBP1 EIF6 ELAC2 ELP5 EMB EME2 EMG1 EMILIN1 EML3 ENDOG ENG ENGASE ENKD1 ENO1 ENOSF1 ENPP2 ENTPD6 ENTPD7 ENTR1 ENTREP3 EPHA1 EPHB6
EPN1 EPOP EPOR ERCC2 ERP29 ESD ESRRA ESS2 ETF1 ETS2 EVL EXOSC2 EXOSC4 EXOSC5 EXOSC7 FAAP100 FAAP20 FABP5 FADS2 FAM216A FAM32A FAM53B FANCA FANCF FANCG
FARSA FASN FASTK FASTKD4 FAU FBL FBP1 FBRS FBRSL1 FBXL15 FBXL19 FBXL6 FBXO25 FBXO4 FBXO41 FBXO46 FBXW9 FCER2 FCGRT FCHO1 FDFT1 FDPS FEN1 FES FGR
FHIP2B FIZ1 FKBP4 FKBP8 FMC1-LUC7L2 FMNL1 FNDC10 FOSL1 FOXJ3 FOXRED1 FPGS FRY FSCN1 FTSJ1 FUOM FUT4 FUT7 FUZ G6PC3 GADD45GIP1 GALK1 GALP GAPT GAR1 GAS6
GATA2 GATD1 GATD3 GCSH GEMIN4 GFUS GGCT GGT5 GHDC GIGYF1 GIMAP6 GINS1 GINS2 GJD3 GLB1L2 GLI4 GLIPR1 GLT1D1 GLYCTK GMFG GMPPB GNA15 GNAQ GNB2 GNL1
GON7 GPANK1 GPATCH4 GPR160 GPR35 GPR83 GPS1 GPT2 GPX1 GRAMD1A GRAMD4 GRK6 GRPEL2 GRWD1 GTF2F1 GTF2IRD1 GTF3C6 GTPBP3 GYPC HAGHL HAL HAPLN4 HAUS2 HAUS5 HCFC1
HCN3 HCST HDAC10 HDAC2 HDAC7 HDDC2 HDDC3 HDHD5 HELLS HERPUD1 HGH1 HGS HILPDA HLA-DQB2 HLA-DRA HLA-DRB1 HMGA1 HNRNPA0 HNRNPDL HOMER3 HPDL HPS4 HPS6 HRAS HRH2
HSD3B7 HSF1 HSH2D HSPB1 HSPBP1 HTRA2 HTRA3 HYAL3 HYOU1 ICAM3 ICMT IDH2 IFITM1 IFITM2 IFRD2 IGF2BP1 IGF2BP2 IGFBP2 IGFBP4 IGLL1 IGSF10 IKBKE IL12RB1 IL16 IL1RN
IL31RA IL3RA ILF2 ILF3 IMP4 IMPDH1 INAVA INF2 INHBA INO80D INO80E INPP5E INPPL1 INTS1 IPO4 IRAG2 IRAK1 IRF8 IRX3 ISOC2 ITGAL ITGB7 ITPA ITPKB ITPR3
JADE1 JADE2 JMJD4 JMJD8 JPT2 JRK JTB KAT2A KATNB1 KCNAB2 KCNE5 KCNH4 KCNK10 KCNK6 KCNN2 KCNN4 KCNQ5 KCTD15 KDM2B KDM6B KHK KIF17 KIF22 KLC3 KLHL17
KMT2B KMT5C KRABD3 KREMEN2 KRI1 KYAT1 L3MBTL3 LAMP5 LAS1L LBHD1 LDHA LDHB LDLRAD4 LETM1 LGALS12 LGALS9 LILRA2 LILRB4 LIMK2 LLGL1 LMF2 LMNB2 LOC102724560 LOC112694756 LONP1
LONRF1 LPCAT1 LPCAT4 LRFN4 LRIG3 LRP3 LRRC14 LRRC14B LRRC27 LRRC34 LRRC45 LRRC47 LRRC59 LSM4 LSM7 LSP1 LTB4R LTBP4 LTK LYL1 LYZ LZTR1 LZTS2 MACROD1 MACROH2A1
MACROH2A2 MAGI1 MANEAL MAP2K7 MAP4K1 MAPK12 MARCHF9 MARVELD1 MATCAP1 MATK MAZ MCAT MCM3 MCM4 MCM5 MCM6 MCM7 MCRIP2 MDM4 MED16 MED22 MEGF8 MEIOB MELTF MEN1
METRN METTL17 METTL21A METTL26 MEX3A MFNG MFSD2A MGAT4B MGLL MGRN1 MGST1 MICAL1 MICALL1 MICOS13 MID1IP1 MIIP MILR1 MIX23 MLC1 MLKL MLLT6 MLST8 MMACHC MMP14 MMS19
MNDA MNT MOGS MPDU1 MPEG1 MPO MRAS MRI1 MRM1 MROH1 MROH6 MRPL11 MRPL12 MRPL15 MRPL17 MRPL20 MRPL30 MRPL33 MRPL36 MRPL37 MRPL38 MRPL4 MRPL44 MRPL52 MRPL55
MRPL57 MRPS11 MRPS16 MRPS2 MRPS21 MRPS24 MRPS26 MRPS34 MRPS7 MRTO4 MS4A3 MS4A4A MS4A4E MS4A6A MSANTD3 MSTO1 MT1F MTA1 MTFP1 MTG2 MTHFD1 MTMR1 MTMR11 MTSS2 MUC19
MUS81 MUSK MVB12A MYADM MYBBP1A MYBL2 MYC MYCBP MYL6B MYO15B MYO18A MYO19 MYO1E MYO7A MZT2A MZT2B NAA38 NAA60 NAGLU NAGPA NAIF1 NAIP NAP1L4 NAPRT NAT14
NAT9 NBEAL2 NCBP2AS2 NCF2 NCLN NCOA3 NCS1 NDOR1 NDUFA11 NDUFA13 NDUFAF2 NDUFAF6 NDUFAF8 NDUFB2 NDUFB7 NDUFB8 NDUFS3 NDUFS7 NDUFS8 NDUFV1 NELFA NELFB NEURL4 NEUROG3 NEXN
NFAM1 NFATC2IP NFKBIB NHP2 NINJ2 NKD2 NKG7 NLE1 NLRC3 NLRC4 NLRC5 NLRX1 NME1 NME2 NME4 NMRAL1 NOC2L NOL12 NOL6 NOP10 NOP16 NOP56 NPDC1 NPEPL1 NPM3
NPRL3 NR1D1 NR2C2AP NR2F6 NREP NRROS NSMAF NT5C NT5DC2 NTHL1 NTMT1 NTPCR NUAK1 NUBP2 NUDT16L1 NUDT5 NUDT8 NXT1 OAF OBSL1 OCIAD2 OGFOD2 OGFR ONECUT2 P2RX1
P2RX5 P2RY2 P4HTM PA2G4 PACSIN3 PAFAH1B3 PAGR1 PAICS PALD1 PALM2AKAP2 PANK4 PAQR4 PARVG PAXIP1 PCDHGA5 PCDHGC3 PCED1A PCIF1 PCNX3 PCSK4 PDAP1 PDCD2L PDE4A PDHA1 PDIA3
PDIA4 PDIA5 PDIA6 PDLIM2 PDP2 PEBP1 PEF1 PES1 PEX10 PFAS PGAM4 PGAP4 PGGHG PGLS PGP PHACTR3 PHB1 PHB2 PHF19 PHF23 PHF5A PHGDH PIDD1 PIEZO1 PIGB
PIGBOS1 PIGQ PITPNM2 PITX1 PKD1L3 PKIB PKMYT1 PKN3 PLAC8 PLCXD1 PLD4 PLD6 PLEKHG3 PLEKHJ1 PLOD3 PLPPR3 PLXNB1 PLXNB2 PLXND1 PM20D2 PODXL2 POLD1 POLD2 POLD3 POLE
POLE2 POLR1G POLR1H POLR2E POLR3D POLR3H POLRMT POMK PPAN-P2RY11 PPFIA3 PPIB PPIF PPIH PPM1G PPP1R14B PPP1R16A PPP1R27 PPP5C PPP6R1 PPY PRAG1 PRDX2 PREB PRLR PRMT1
PRMT6 PRMT7 PRORP PRR12 PRR14 PRR22 PRR3 PRR5 PRRG2 PRRT4 PRSS57 PRTN3 PRXL2B PSMA3 PSMA6 PSMA7 PSMB10 PSMB5 PSMB8 PSMC3 PSMC3IP PSMD13 PSME2 PSMG3 PSTPIP1
PTAFR PTBP1 PTBP2 PTDSS2 PTGES2 PTGIR PTK2B PTP4A3 PTPN22 PTPN7 PUS1 PWWP2B PWWP3A PYCR1 PYCR3 QPCTL QTGAL QTRT1 RAB27A RAB34 RAB7B RABL6 RAD51 RAD51D RAD54L
RAD9A RAI1 RAN RANBP1 RANGAP1 RASAL3 RASGRP2 RASSF1 RASSF7 RAVER1 RBBP4 RBM19 RCAN1 REEP3 RELL2 RELT REPIN1 REX1BD REXO4 RFC2 RFLNB RFNG RFX1 RFXANK RGS14
RGS19 RHBDD3 RHOT2 RIN1 RIN3 RIPOR1 RITA1 RNASE12 RNASE2 RNASE3 RNASE6 RNASEH1 RNASET2 RNF126 RNF166 RNF167 RNF169 RNF44 RNPEPL1 ROBO3 RPIA RPL17-C18orf32 RPL39L RPL9 RPN1
RPP25 RPS14 RPS19BP1 RPS6KA4 RPUSD1 RPUSD3 RRM2 RRP12 RRP1B RRP7A RRP9 RRS1 RSKR RTEL1 RTKN RTN4R RUNX3 RUVBL2 RXFP1 RXRA S100A6 S100A8 S100A9 S100B SACK1H
SALL4 SAMD10 SBNO2 SCARB1 SCD SCIMP SCO2 SCRIB SCRN2 SDF2L1 SDF4 SDK2 SEC61A1 SEC61B SELENOH SELENOO SELPLG SEMA4C SENP3 SENP6 SEPHS1 SEPSECS SEPTIN6 SEPTIN8 SERPINB8
SERPINH1 SERTAD3 SETD1A SF3A2 SF3B5 SFXN1 SFXN2 SFXN4 SGTA SH3D19 SHANK1 SHMT2 SHOX2 SIGLEC12 SIGLEC6 SINHCAF SIRPB1 SIRPB2 SIRT6 SIVA1 SLC12A3 SLC12A7 SLC12A9 SLC15A4 SLC17A9
SLC19A1 SLC1A3 SLC1A5 SLC20A1 SLC22A16 SLC22A5 SLC25A19 SLC25A22 SLC27A2 SLC27A5 SLC29A1 SLC2A4RG SLC2A5 SLC33A2 SLC35C1 SLC35H1 SLC37A4 SLC38A5 SLC39A13 SLC39A3 SLC39A4 SLC39A7 SLC39A8 SLC3A2 SLC43A1
SLC43A3 SLC46A1 SLC4A11 SLC52A2 SLC5A6 SLC75A1 SLC7A1 SLC7A5 SLC9B2 SLCO1B1 SLCO4A1 SLIRP SMARCA4 SMG5 SMIM44 SNAPC4 SNRPA SNRPC SNRPE SNU13 SNX8 SORBS3 SORD SOX12 SOX4
SPC24 SPCS2 SPHK2 SPINT1 SPINT2 SPNS1 SPNS3 SPON2 SPPL2A SPPL2B SPRYD4 SPTLC2 SREBF1 SRMS SRP14 SRPRB SRRM5 SS18L2 SSBP4 SSR4 SSRP1 ST14 ST3GAL3 ST3GAL4 ST6GALNAC4
ST8SIA4 STARD8 STEAP3 STING1 STK11 STK32C STOML2 STX10 SULT1B1 SURF6 SUSD1 SYNGAP1 SYNGR1 SYTL1 TACR1 TAF1C TAF6L TAFAZZIN TAGAP TANK TAPBP TAPBPL TBC1D10B TBC1D2B TBKBP1
TBL3 TBXAS1 TCF19 TCF7L1 TCIRG1 TCOF1 TEDC1 TELO2 TERT TFAP4 TFR2 TGIF2 TGM5 THAP4 THAP7 THBD THBS4 THEM6 THOP1 THRA TIGD5 TIMCC TIMM10 TIMM13 TIMM17A
TIMM23 TIMM29 TIMM44 TIMM50 TIPIN TLCD3A TLE5 TMC6 TMC8 TMCO4 TMED3 TMED9 TMEM102 TMEM121 TMEM121B TMEM129 TMEM143 TMEM147 TMEM161A TMEM177 TMEM183A TMEM203 TMEM205 TMEM222 TMEM223
TMEM229B TMEM250 TMEM259 TMEM53 TMEM80 TMEM86B TMEM97 TMSB4X TMT1B TMUB1 TNFRSF14 TNFSF13 TNFSF13B TNPO2 TNS1 TOE1 TOMM40 TOMM5 TOMM6 TONSL TOR2A TOR3A TPM4 TRABD TRAP1
TRAPPC2L TRIM14 TRIM16 TRIM41 TRIM65 TRIP6 TRMT2A TRMT61A TRMU TRPM2 TRPM4 TRUB2 TSKS TSLIG3C TSNARE1 TSPAN32 TSPO TSPOAP1 TSR3 TSSC4 TTC7A TTLL12 TUBA4A TUBA8 TUBGCP4
TUFM TXN2 TXNDC5 TYRO3 TYSND1 U2AF2 UBALD1 UBE2M UBL4A UBTF UBXN11 UCK2 UFC1 UGCG UHRF1 UMPS UNC13D UNC93B1 UNG UPF1 UQCC3 UQCR10 UQCR11 UQCRH UQCRQ
URM1 UROD USF1 USF2 USP20 USP36 UTF1 UXT VAMP8 VARS1 VARS2 VEGFB VENTX VILL VIT VMA21 VPS51 VTA1 WASHC1 WDR18 WDR4 WDR6 WDR62 WDR74 WDR76
WDR77 WDR90 WEE1 WIPF1 WIZ WNT10B WNT6 WT1 XAF1 XBP1 XRCC3 XYLT2 YARS1 YARS2 YDJC YIF1A YIPF2 ZBTB12 ZBTB14 ZBTB33 ZBTB45 ZBTB47 ZDHHC8 ZFP36L2 ZFPM1
ZHX2 ZMYM3 ZMYND11 ZMYND19 ZNF114 ZNF121 ZNF133 ZNF142 ZNF263 ZNF276 ZNF282 ZNF316 ZNF32 ZNF324B ZNF335 ZNF337 ZNF362 ZNF367 ZNF385A ZNF395 ZNF438 ZNF444 ZNF48 ZNF512B ZNF524
ZNF526 ZNF532 ZNF574 ZNF579 ZNF593 ZNF598 ZNF628 ZNF646 ZNF668 ZNF672 ZNF689 ZNF692 ZNF74 ZNF747 ZNF749 ZNF768 ZNF783 ZNF787 ZNF805 ZNHIT1
